Organism: Homo sapiens
Source: Enrichr library LINCS L1000 Chem Pert
Set type: genes differentially expressed after treatment with a drug or compound
Resource: https://clue.io/

Up-regulated or higher (36):
ALPK1, AMACR, ANAPC5, ANGPT2, APOE, ARHGAP28, ARHGEF3, ASB4, ATRAID, ATXN1, CA4, CFLAR, DDB2, DEFB1, DGCR6L, DTX2, ELOVL6, GDF10, HDAC6, HTR3A, IDH2, IL12A, IL16, IL21R, KRT16,
LSM14A, MAPRE3, MARS1, NPM1, PARM1, PPFIBP2, PPP1CC, TAPBPL, TATDN2, WSB1, ZWINT

Down-regulated or lower (87):
COL5A1, GPATCH3, STAT5B, AQP1, GABRG2, CNTLN, GUCY1A2, ARMC8, EED, GNAS, MYL9, LSR, ZC2HC1C, FRAT1, COA1, CDKL5, DAXX, PSME2, CYP2D6, CRYBB1, DCAKD, FKBP15, FOLH1, C7, CD7,
CD86, CDC16, GABRR2, CACNB1, ATP8B4, ARHGAP35, EPS8L2, FGFR2, PTPRC, BAD, CENPA, CIAO3, BLCAP, COMT, H2AZ2, WASF3, ELMO1, RPN1, ANKRD36BP2, IL1B, PROS1, DBN1, APAF1, ASB1, IKBKE,
ESRRA, CR2, RECK, GRK3, JMJD6, HROB, FGF18, CLDN11, PLEKHH3, IARS2, ATG3, CHRNG, CES3, EIF4EBP1, ACTB, DEGS1, TIMM17B, H2AC8, ADGRE3, GORASP2, LAGE3, GPLD1, APPBP2, GK, H2BC5,
ARL1, CNIH1, NENF, ATP5MJ, ARHGDIB, SGCB, ZNF862, ADRB3, COL4A6, C2CD2, CHRNA4, CD47

Gene set: CPC006 A549 24H-teniposide-1.25
